Gene set: NVP-AEW541
Species: Homo sapiens
Database: Enrichr library LINCS L1000 Chem Pert Consensus Sigs
Set type: genes differentially expressed after treatment with a drug or compound
Resource: https://maayanlab.cloud/sigcom-lincs/#/Download

Up-regulated or higher (247):
ACAT2, ADH1B, ADRB2, AEBP1, AGTR1, AHNAK2, AKAP12, AKIRIN1, ALDH1A1, ALDH1A3, ALDOC, ALOX15B, ALPL, ANOS1, ANXA2, ANXA5, AOX1, APOD, ARMCX1, ASPN, ATP5PD, BHLHE41, C1R, C1S, C7,
CADPS2, CAPN2, CARHSP1, CAVIN3, CCN1, CCN2, CD44, CD55, CDCA4, CDO1, CEACAM5, CEACAM7, CFH, CHP1, CHRDL1, CILP, CLU, COL10A1, COL11A1, COL14A1, COL16A1, COMP, CPNE1, CSGALNACT1, CTSK,
CXCL14, CYP1B1, CYP4B1, CYP51A1, DAXX, DCLK1, DCN, DHCR24, DHCR7, DPYSL2, DPYSL3, DUSP4, DUSP6, EBP, ECM1, EFEMP1, EIF1AY, ELK3, ELOVL6, EMP3, ENPP1, EPHB2, ERAP2, ERG28, ETNPPL,
ETS2, FADS1, FASN, FBLN1, FDFT1, FDPS, FILIP1L, FKBP5, FMO5, FN1, FOXO1, FRZB, FSTL1, GAS1, GCH1, GDF3, GNG11, GPX2, GPX4, GREM1, GSPT2, HBP1, HCFC1R1, HEATR1, HERC5,
HERC6, HMGCS1, HOPX, HOXA10, HSD17B6, HSD17B7, IDI1, IER3, IFI16, IFI27, IFITM1, IFITM2, IFITM3, IGF2BP3, IL20RA, INHBA, INSIG1, IRS2, ISG20, ISL1, ITSN1, JPT1, KCTD3, KDM5D, KLF2,
KLF4, L1TD1, LDLR, LEFTY1, LGALS1, LGALS3BP, LIPG, LPIN1, LRP4, LSS, LTBP2, MAB21L2, MAFB, MARCKSL1, MAT2B, MCM5, MDFIC, MDK, MFAP2, MFAP4, MSLN, MSMO1, MXRA7, MYH11, NANOG,
NEFH, NLGN4X, NPC2, NSDHL, NSG1, NT5E, OAS1, OGN, OLFM4, OMD, ORAI3, OSR2, PAPSS2, PBX3, PDGFD, PDGFRL, PEBP1, PELI1, PIM2, PIP, PLA2G2A, PLAT, PLN, PLXNC1, PMEPA1,
PNPLA3, PPP3CA, PRELP, PROCR, PSCA, PTGER2, PTGIS, PUF60, RAB2A, RAB4A, RARRES2, RBPMS, RCBTB2, RET, RFC5, RPS4Y1, RRAS2, S100A10, SATB1, SC5D, SCAND1, SCD, SCGB1A1, SCGB1D2, SCGB2A2,
SCNN1A, SCPEP1, SCUBE2, SEPHS1, SERF2, SFRP4, SMAD3, SORD, SORL1, SPARC, SPOCK1, SPP1, SPRY2, SQLE, SSPN, ST3GAL5, STOM, SYBU, SYT1, TAGLN, TECR, TGFBR2, TGFBR3, TGIF1, THBS1,
THBS2, TIMP1, TIPARP, TLE5, TLR4, TM4SF1, TMEFF1, TMEM100, TMEM255A, TMT1A, TMX4, TNFSF10, TRIM2, TSPAN4, TXNIP, UNG, USP6NL, VCAN, WEE1, YWHAB, ZFP36L2, ZFPM2

Down-regulated or lower (242):
A2M, ABCC5, ABCG1, ADAM9, ADCY7, AHSP, AKAP9, ALAS2, ALDH1A2, ALOX5AP, ANKRD27, ANPEP, ARMCX6, ASNS, ATF3, ATP11B, ATP13A3, BACE1, BECN1, BIN2, BRD4, BTBD3, BTN2A2, C1QB, CA12,
CA2, CAMK2N1, CBS, CBX6, CCDC86, CCNB1IP1, CCNB2, CCR5, CCT6A, CD164, CD2AP, CD300A, CD53, CD69, CD83, CD84, CDCP1, CDH1, CDH16, CDR2L, CHAC1, CHI3L2, CHMP4A, CLDN4, CLEC10A,
COX7A2L, CPM, CPT1A, CREB1, CRYAB, CSF2RB, CSNK2A1, CSTA, CTSZ, CXCL10, DLD, DMBT1, DMXL2, DNASE1L3, DOCK2, DSG2, DSP, DST, DUSP2, EFHD1, EGR1, EHBP1, EIF1AX, EML3, EPCAM,
EXOSC4, F12, FAS, FASTKD1, FAT1, FCER1A, FCHSD2, FEZ2, FGR, FKBP10, FUT1, FYB1, GATM, GBP1, GCLM, GDI1, GFAP, GLS, GOLT1B, GPER1, GPR183, GRB14, GYS1, HAMP, HBB,
HBD, HCLS1, HEY1, HLA-DQA1, HLTF, HSPA1A, IDH3A, IDO1, IFI30, IFRD1, IGFBP2, IL2RB, ITGA4, ITGAM, ITGB2, KCTD5, KLF10, KRT14, KRT16, KRT17, LAMP3, LCP1, LDHB, LETMD1, LGALS2,
LILRA4, LIMA1, LRRC8D, LTBP1, LTF, LZTS3, MAL, MCM3AP, MGAM, MKKS, MKNK1, MPP1, MRPL35, MSX1, MT3, MYRF, NDRG1, NEMF, NEO1, NGRN, NMU, NNT, NOTCH1, NOTCH3, NRP1,
OBSL1, ODC1, PBLD, PDE8A, PDXK, PFKM, PFN2, PGGHG, PHGDH, PI3, PICALM, PIEZO1, PIK3R3, PLBD1, PLCB1, PLOD1, PMM2, POLR2G, PRAME, PRKCQ, PRSS21, PSMF1, PTP4A1, PTP4A3, PTPN22,
PTPN7, PYCR1, RAB25, RAD23A, RAD23B, RAD51C, RAI14, RASGRP1, RASGRP3, RCAN1, REG1A, RGCC, RGS2, RUBCN, S100A14, SAMSN1, SERPINH1, SFN, SGCB, SGPP1, SHB, SLA, SLC12A7, SLC2A5, SLC30A5,
SLC35A2, SLC36A1, SLC3A1, SLC3A2, SLC4A1, SLC7A1, SLCO2B1, SLN, SMAD1, SMC1A, SPEN, SRGN, STC2, STK38L, STXBP6, TACSTD2, TAL1, TCFL5, TES, TFPI2, TFRC, TPD52L1, TPD52L2, TREM2, TRIB3,
TRPS1, TSPAN12, TSPAN7, TSPYL5, UTP14A, VEGFA, VTCN1, WDR12, WDR41, WSB1, XCL1, XPOT, ZDHHC11, ZFAND1, ZNF146, ZNF331, ZNF395
